CPC012 NPC 24H-BRD-K08307026-10.0
Homo sapiens, Enrichr library LINCS L1000 Chem Pert

Set type: genes differentially expressed after treatment with a drug or compound
Resource: https://clue.io/

Up-regulated or higher (156):
ABCA4, ABCD3, ABHD2, ACVR1, ADAP2, ADCYAP1, ADH5, ADO, ADRA2A, AGK, AKT1, ANKRA2, AP2S1, AP3D1, APC2, APOE, APOO, ARHGAP19, ARHGAP22, ARHGAP35, ARHGEF3, ASAP3, ASMTL, ATOSB, ATP11A,
ATP11B, ATP13A3, ATP2C1, ATP6V0E1, AURKA, BACE1, BAIAP2, BBIP1, BBS9, BIRC2, BMP8A, BNC2, C19orf53, CACNG4, CACNG5, CALM3, CAPG, CASC3, CASP6, CAST, CCKAR, CCR9, CD300A, CDC25B, CDC45,
CDKN2D, CDX1, CEP164, CEP83, CEP85, CFH, CGREF1, CHMP1B, CHRNA9, CKB, CLDN7, COL10A1, COL11A1, COL16A1, COL19A1, COPS3, CRADD, CRAT, CST8, CTDSPL, CTF1, CYLD, DCK, DCT, DKK3,
DPM2, DYNLT1, EDDM3B, EGR1, EIF2B3, EIF4EBP2, ENDOU, EPHX2, EPS15, EPS15L1, EPS8L2, ERAL1, EZH2, FAIM, FBL, FCER1G, FLJ42627, FOXG1, GADD45B, GHR, GMPPA, GNL2, GOLPH3, GPATCH1, GRIN2D,
GRN, GTF2H3, GYPA, GYS1, HCG4B, HEMK1, HLF, HOMER2, IER3, IL15, JPT2, KCNJ12, KCNJ3, KCNS3, KLHL21, KLRC3, LOC100499177, MATR3, MBNL1, MBNL2, MOCS2, MPC2, NABP1, NKAPD1, NUDT9,
OTOF, PAQR5, PHGDH, PLCE1, PLPP1, PPARG, PPP1R17, PSMB8, QTGAL, RAD50, RAP1GAP, RER1, RFX5, RHOV, SASH3, SDHB, SERPINA6, SH3BP5, SHTN1, SIRT3, SLC2A6, SLC5A6, SMC1A, SMYD3, SQOR,
STIMATE, TDRD3, UBE2C, UBQLN2, ZC3H7B, ZNF589

Down-regulated or lower (139):
AAMP ABHD2 ACADL ADAM22 ADAM5 ADCK2 ADI1 AGER AICDA AJAP1 AKAP17A ALAD ALDH3A2 AMD1 ANK2 ANKRD12 ANKRD13C-DT AP3S2 APLNR APRT ARAP3 ARHGDIB ARMH3 ASB1 ATAD2
ATP2B3 ATP5MJ ATP6V1D ATP7A ATP9A ATXN1 AVEN BAD BCL6 BCLAF1 BEND5 BNIP3L BRD3OS C2CD2 CALCRL CALM3 CALU CAMLG CAPNS1 CASP10 CCDC25 CCDC91 CCNC CD164 CD24
CD63 CD7 CD86 CDH6 CDK16 CEBPB CIAO3 CLEC5A CMAS CNOT8 COA1 COX7A2 COX7B DAXX DCXR DEGS1 EID1 ELAVL1 EVX1 EXOSC4 FAM184A FANCA FDPS FERMT2 FGFR1
FOLH1 GABBR1 GABRG2 GAPDH GNAI3 GPATCH3 GPD2 GPX7 GYG2 H2AC6 H2BC5 H3-3B HFE HMBS IFI44L IKBKE IL1B IL1R1 IMPDH1 IPO7 ITGA8 ITGB5 ITSN2 KHDC4 KIF1C
KIR3DL1 LDLRAP1 LHX1 LSR MFNG MPP3 MYL9 NAV2 NENF NGRN NPY4R NR3C1 NRCAM NTRK2 OGFOD3 OPLAH OXCT1 PHC1 PNKP PPFIBP2 PPIA PPP1R13B PRR14 PTPRF RETREG2
RETSAT SACK1E STAT5B TANC2 TAX1BP1 TGFBR2 TIMM10B TIMM17B TJP1 TM4SF1 TMEM38B TPD52L2 TWF2 TXNL4B
